# BRD-A24054354_-666_HEPG2_6.0_h_10.0_um

Organism: Homo sapiens
Source: Harmonizome dataset LINCS L1000 CMAP Signatures of Differentially Expressed Genes for Small Molecules
Set type: small molecule perturbation
Association: gene-small molecule associations by differential expression of gene following small molecule perturbation
Measurement: gene expression by L1000 assay

Increased expression (46):
- 1060P11.3
- ADRB2 (adrenoceptor beta 2)
- AK4 (adenylate kinase 4)
- ALDOA (aldolase, fructose-bisphosphate A)
- BNIP3L (BCL2 interacting protein 3 like)
- BTG2 (BTG anti-proliferation factor 2)
- CDKN1B (cyclin dependent kinase inhibitor 1B)
- CEACAM6 (CEA cell adhesion molecule 6)
- COMP (cartilage oligomeric matrix protein)
- CRABP2 (cellular retinoic acid binding protein 2)
- CXCL8 (C-X-C motif chemokine ligand 8)
- EFEMP1 (EGF-like fibulin extracellular matrix protein 1)
- EIF5 (eukaryotic translation initiation factor 5)
- FST (follistatin)
- GGH (gamma-glutamyl hydrolase)
- GLUL (glutamate-ammonia ligase)
- GNAI1 (G protein subunit alpha i1)
- HBB (hemoglobin subunit beta)
- HCAR3 (hydroxycarboxylic acid receptor 3)
- HMOX1 (heme oxygenase 1)
- HSPA1A (heat shock protein family A (Hsp70) member 1A)
- HSPA6 (heat shock protein family A (Hsp70) member 6)
- ITGBL1 (integrin subunit beta like 1)
- LPAR1 (lysophosphatidic acid receptor 1)
- MT1F (metallothionein 1F)
- MT1G (metallothionein 1G)
- MT1HL1 (metallothionein 1H like 1)
- MT1X (metallothionein 1X)
- MXI1 (MAX interactor 1, dimerization protein)
- PAICS (phosphoribosylaminoimidazole carboxylase and phosphoribosylaminoimidazolesuccinocarboxamide synthase)
- PAN2 (poly(A) specific ribonuclease subunit PAN2)
- PEG3 (paternally expressed 3)
- RGCC (regulator of cell cycle)
- S100A14 (S100 calcium binding protein A14)
- S100A8 (S100 calcium binding protein A8)
- S100A9 (S100 calcium binding protein A9)
- SERPINE1 (serpin family E member 1)
- SFTPA2 (surfactant protein A2)
- SLC39A8 (solute carrier family 39 member 8)
- SORL1 (sortilin related receptor 1)
- SPAG4 (sperm associated antigen 4)
- SQSTM1 (sequestosome 1)
- TFAP2B (transcription factor AP-2 beta)
- TSPAN8 (tetraspanin 8)
- TXNRD1 (thioredoxin reductase 1)
- ZBTB18 (zinc finger and BTB domain containing 18)

Decreased expression (23):
BCHE CAPG CCL5 CDH1 CHMP4A CRYAB CXCL9 DENND2D DNAJB6 FADS1 IARS2 KRT81 MAFF MAGEA3 MAGEA6 MXRA5 NTS PLAAT3 POSTN RGS1 SERPINB9 SESN1 TRAPPC3
